Capmatinib_A-427
Homo sapiens, Harmonizome dataset Tahoe Therapeutics Tahoe 100M Perturbation Atlas

Capmatinib perturbation in A-427 cell line (Tahoe Therapeutics)

Set type: drug perturbation
Association: gene-drug perturbation associations by differential expression of gene following drug perturbation
Measurement: gene expression by RNA-seq

Increased expression (100):
SCD, ERBB4, HSPB1, SEMA3A, TENM3, CRISPLD1, NLGN1, CNRIP1, ANXA1, SEMA3C, RPS3, ANKS1B, HDAC9, CALR, RPS8, RPS12, DST, NEBL, SYT1, RNF213, FSTL5, HERC4, CDK6, ARID1B, MGAT4C,
TPI1, LPP, MYPN, ROBO2, CEP112, CCSER1, VTI1A, NRXN3, CTNNA1, PDGFC, SNCA, LDHA, ERC1, RPL37A, SLC7A11, EPHA5, SERTAD2, ZSWIM6, RIMS2, INTS6, FNDC3B, SPTBN1, AXIN2, EGLN3, CANX,
NBEAL1, ADIPOR2, EPHA6, MAP4, DPYD, VCL, ALDH1A1, NACA, TBL1XR1, RPS2, MED13L, HLA-B, ITGBL1, LRRTM4, RSU1, CAMK2D, CLPTM1L, RPL31, FDPS, CMIP, TOB1, SAMD4A, THSD7A, S100A10, DNAH14,
EXOC6B, ACLY, SPTAN1, MPG, ATP9A, MYCBP2, NFIB, ANK2, CALM1, BABAM2, RPL26, P4HA1, PTPRF, TPT1, PRR16, PEG10, CDH10, COL5A2, RBBP6, GBE1, JUN, CADM2, FLNA, PCDH9, EXT1

Decreased expression (100):
- AREG (amphiregulin)
- TMSB10 (thymosin beta 10)
- DCBLD2 (discoidin, CUB and LCCL domain containing 2)
- PCDH7 (protocadherin 7)
- BIRC3 (baculoviral IAP repeat containing 3)
- VIM (vimentin)
- HSP90AA1 (heat shock protein 90 alpha family class A member 1)
- PFN1 (profilin 1)
- SMC4 (structural maintenance of chromosomes 4)
- MYL12B (myosin light chain 12B)
- SLC2A3 (solute carrier family 2 member 3)
- YBX3 (Y-box binding protein 3)
- ANKRD12 (ankyrin repeat domain 12)
- NHSL1 (NHS like 1)
- SERPINB2 (serpin family B member 2)
- CCN2 (cellular communication network factor 2)
- PHLDA1 (pleckstrin homology like domain family A member 1)
- YAP1 (Yes1 associated transcriptional regulator)
- EGR1 (early growth response 1)
- TMEM41B (transmembrane protein 41B)
- ITGB1 (integrin subunit beta 1)
- NDUFV2 (NADH:ubiquinone oxidoreductase core subunit V2)
- HNRNPA2B1 (heterogeneous nuclear ribonucleoprotein A2/B1)
- RRM2 (ribonucleotide reductase regulatory subunit M2)
- IPO7 (importin 7)
- HMGA1 (high mobility group AT-hook 1)
- ASPH (aspartate beta-hydroxylase)
- MYL12A (myosin light chain 12A)
- EDN1 (endothelin 1)
- CCNL1 (cyclin L1)
- MKI67 (marker of proliferation Ki-67)
- CUBN (cubilin)
- NUCKS1 (nuclear casein kinase and cyclin dependent kinase substrate 1)
- RPLP0 (ribosomal protein lateral stalk subunit P0)
- MARCHF4 (membrane associated ring-CH-type finger 4)
- TUBA1B (tubulin alpha 1b)
- UAP1 (UDP-N-acetylglucosamine pyrophosphorylase 1)
- CCT6A (chaperonin containing TCP1 subunit 6A)
- RPS21 (ribosomal protein S21)
- PCBP2 (poly(rC) binding protein 2)
- RPL35A (ribosomal protein L35a)
- XPO1 (exportin 1)
- PTMS (parathymosin)
- ECT2 (epithelial cell transforming 2)
- TOP2A (DNA topoisomerase II alpha)
- GARS1 (glycyl-tRNA synthetase 1)
- RTN4 (reticulon 4)
- RBM25 (RNA binding motif protein 25)
- POLR2A (RNA polymerase II subunit A)
- HSPD1 (heat shock protein family D (Hsp60) member 1)
- TM4SF1 (transmembrane 4 L six family member 1)
- ZBTB20 (zinc finger and BTB domain containing 20)
- DEK (DEK proto-oncogene)
- TMEM123 (transmembrane protein 123)
- SMCHD1 (structural maintenance of chromosomes flexible hinge domain containing 1)
- CBX3 (chromobox 3)
- TRA2B (transformer 2 beta homolog)
- MDM2 (MDM2 proto-oncogene)
- STARD4 (StAR related lipid transfer domain containing 4)
- RPLP1 (ribosomal protein lateral stalk subunit P1)
- RAPGEF6 (Rap guanine nucleotide exchange factor 6)
- CRIM1 (cysteine rich transmembrane BMP regulator 1)
- DDX5 (DEAD-box helicase 5)
- EIF4A2 (eukaryotic translation initiation factor 4A2)
- NCAPD2 (non-SMC condensin I complex subunit D2)
- SMURF2 (SMAD specific E3 ubiquitin protein ligase 2)
- CDK17 (cyclin dependent kinase 17)
- ANKRD28 (ankyrin repeat domain 28)
- SPRED2 (sprouty related EVH1 domain containing 2)
- KRR1 (KRR1 small subunit processome component)
- RPS6 (ribosomal protein S6)
- ATP5F1B (ATP synthase F1 subunit beta)
- ITGA2 (integrin subunit alpha 2)
- EIF4G1 (eukaryotic translation initiation factor 4 gamma 1)
- POTEF (POTE ankyrin domain family member F)
- ADAM17 (ADAM metallopeptidase domain 17)
- FXR1 (FMR1 autosomal homolog 1)
- NIPBL (NIPBL cohesin loading factor)
- MIS18BP1 (MIS18 binding protein 1)
- SF3B2 (splicing factor 3b subunit 2)
- KIF18B (kinesin family member 18B)
- BIRC6 (baculoviral IAP repeat containing 6)
- RB1CC1 (RB1 inducible coiled-coil 1)
- CEP192 (centrosomal protein 192)
- SLC38A1 (solute carrier family 38 member 1)
- TBK1 (TANK binding kinase 1)
- CCT4 (chaperonin containing TCP1 subunit 4)
- PRKDC (protein kinase, DNA-activated, catalytic subunit)
- WDR43 (WD repeat domain 43)
- TXNRD1 (thioredoxin reductase 1)
- ETV5 (ETS variant transcription factor 5)
- CENPF (centromere protein F)
- H1-0 (H1.0 linker histone)
- ZNF207 (zinc finger protein 207)
- CHCHD2 (coiled-coil-helix-coiled-coil-helix domain containing 2)
- MATR3 (matrin 3)
- ATP11A (ATPase phospholipid transporting 11A)
- NFAT5 (nuclear factor of activated T cells 5)
- KIF5B (kinesin family member 5B)
- ROCK1 (Rho associated coiled-coil containing protein kinase 1)
